Organism: Mus musculus
Source: Enrichr library RNAseq Automatic GEO Signatures Mouse
Set type: genes differentially expressed between conditions of a GEO RNA-seq study

Up-regulated or higher (250):
Swt1, Kif5b, Rictor, Phf20l1, Zfp141, Zdbf2, Gm45038, Zfp280d, Zbtb37, Prex2, Lypd6b, Sesn3, Oosp1, Nptx1, Rock2, Pak1, Phip, mt-Nd4l, Ppargc1a, Atad2b, Irx2, Resf1, Zfp1009, Rif1, Mecom,
B630019K06Rik, Smoc2, Dclk1, Gbp7, Plekhd1, Flrt3, Stk39, Brwd3, Zfp948, Zfp729b, Fbp1, Atp11a, Trpm7, Il33, Zim1, Gm17131, Ccn3, Rabgap1l, Rbm26, Atr, Tpcn2, Ret, Fgd4, Smg1, Zfp329,
Psme4, Rapgef6, Setx, Lrif1, Fbp2, Pik3c2a, Cers3, Pde4d, Smarca1, Zbtb41, Zfp991, Cep350, Cphx1, Fam199x, Slc38a4, Slc25a43, Pde10a, Rock1, Taok1, Snx13, Galnt6, Areg, Cntfr, Thoc2, Ro60,
Sidt1, Irx1, Ptprn, Rbbp6, Rbm24, Nbeal1, Emb, Ptpn4, Dmxl1, Cwf19l2, Zfp950, Zfp738, Ereg, Dmxl2, Aspn, Hook3, Zfp40, Zfp942, Dpep2, Lemd1, Baiap2l2, Chka, Hycc2, Ralgapa1, Daam2,
Zfp445, Ranbp2, Wnt11, Hmgcs2, Zfp758, Entpd3, Gprin3, Ccdc83, Zdhhc21, Zfp62, Raet1e, Zfp267, 4930578G10Rik, Pitpnm3, Sdc1, Lmbrd2, Zfc3h1, Fcho2, Zfp760, Tbc1d30, Abcc6, Dhrs3, Zfp644, Mga, Ago3,
Homer2, Neu3, Syt7, Ppip5k2, Top2b, Krt79, Stag2, Tbc1d8, Rassf2, Wfdc1, Ttll7, Zfp788, Itgb2l, Kcnf1, Adgrg2, Cst8, Rsf1, Braf, Zbed6, Zfp433, Tmem59l, Mycbp2, Them5, Pbrm1, Lcor,
Lig4, Gclc, Zhx1, Sytl2, Macc1, Scai, Slc23a2, Chm, Ccdc154, Pax7, Akap11, Zfp229, Lyst, Zkscan8, Mysm1, Zfx, Cap2, Nemf, Egr1, Slc43a2, Eif2ak2, Cacna2d1, Tmf1, Kcnk1, Usp9x,
Synpo, Arid4b, Sema4f, Aplp2, Jmjd1c, Erbin, Nfat5, Grb14, Mucl3, Ntn4, Peg3, Gm10600, Sult2b1, Tasor2, Zfp654, Ppp1r14c, Tnfrsf12a, Tasor, Ppp4r3b, Zfp638, Gm5859, Arhgap5, Atp2b2, Usp34, Tab3,
Muc5b, Ttc9, Chml, Ube3a, Samd9l, Tbc1d8b, Gm13301, Cacna1e, Gm17132, Ccdc68, Fut2b, Sod3, Zfp160, Bcar3, Pak3, Nktr, Chia1, Galnt5, Zfp292, Lrrk2, Gm3883, Akap17b, Aspm, Mfap3l, Plac1,
Cd2ap, Atrx, Pggt1b, Sec14l4, Gm8050, Tceal3, Zfp729a, Mat1a, Apc, Zfp943, Ubn2, Zcchc7, Pik3r3, Gde1, Ptgr3, Zfp781a, Dock11, Upf2, Cyp3a13, Vav3, Ascc3, Tspan1, Washc4, Far1, Rb1cc1

Down-regulated or lower (250):
1700003E16Rik, 1700012B09Rik, 1700024G13Rik, 2610028H24Rik, 6820408C15Rik, A930003A15Rik, Abcc12, Acoxl, Adamdec1, Agmat, Agr3, Aifm3, Ak7, Ak8, Mak, Ankrd45, Anxa8, Apoe, Aqp4, Armc3, Armh1, BC051019, Bcas1, Bex2, Bex4,
Bmper, C030048H21Rik, Ca2, Cab39l, Capsl, Catip, Ccdc13, Ccdc170, Ccdc180, Ccdc3, Ccdc40, Ccdc60, Ccdc78, Ccdc81, Cckar, Ccna1, Ccno, Cdc20b, Cdh8, Cdhr3, Cdkl4, Cfap126, Cfap144, Cfap157, Cfap161,
Cfap184, Cfap206, Cfap221, Cfap251, Cfap263, Cfap298, Cfap299, Cfap46, Cfap52, Cfap57, Cfap61, Cfap65, Cfap70, Cfap73, Cfap74, Cfap90, Cfap91, Cfap99, Cibar2, Cimap1b, Cimap3, Cimip2c, Cimip5, Clxn, Cmbl,
CR974586.1, Crh, Crocc2, Cryab, Cxcl15, Cym, Cyp2s1, Daw1, Dcdc2a, Deup1, Dlx4, Dnaaf1, Dnah1, Dnah10, Dnah2, Dnah5, Dnai1, Dnai2, Dnai3, Dnajb13, Dnali1, Dpy19l2, Drc1, Drc11, Drc12,
Drc2, Drc3, Drc5, Drc7, Dynlrb2, Dynlt4, Dyrk3, Efcab10, Efhc1, Efhc2, Efna3, Egln3, Elmod1, Epb41l4b, Erich2, Fam161a, Fam47e, Fank1, Fbxo36, Fhad1, Foxj1, Foxn4, Fsip1, G0s2, Gas6,
Gfra1, Gja3, Gkn2, Gm11992, Gm14760, Gm17455, Gm6344, Gm8355, Gm973, Gm9847, Gm9923, H2-T5, Hal, Hba-x, Hbb-y, Hdc, Hes2, Hoatz, Ift22, Igsf1, Iqcg, Itpka, Katnal2, Kcnmb2, Kif9,
Kiss1, Klhdc9, Kndc1, Krt15, Lars2, Liat1, Tbx1, Lrrc10b, Lrrc23, Lrrc34, Lrrc36, Lrrc46, Lrrc51, Lrrc71, Lrrc78, Lrrn1, Mapk15, Mcidas, Mdh1b, Meig1, Misp3, Mkx, Mlf1, Morn3, Morn5,
Myb, Mycl, Myo16, Myzap, Ndufa12-ps, Necab2, Nek11, Nek5, Nme5, Nme9, Notum, Npy2r, Nupr1, Odad2, Odad3, Pacrg, Pdpn, Pgam2, Pierce1, Pir, Ppil6, Ppp1r36, Prcd, Psat1, Rab6b,
Rasl10b, Riiad1, Rp1, RP24-160I20.1, Rsph1, Rsph10b, Rsph14, Rsph4a, Rsph9, Scara5, Scgb3a2, Scn4b, Serpinf1, Smt3h2-ps4, Sntn, Sord, Spag16, Spag6l, Spag8, Spata18, Spef1l, Spmip6, Spock2, Sptb, Stk33,
Stk36, Tecrl, Tekt1, Tekt2, Tekt4, Tmem107, Tmem212, Tmem232, Tnn, Trp73, Tsnaxip1, Ttc21a, Ttc29, Ttll6, Ubxn10, Upk3a, Vsnl1, Vwa3a, Wdr93, Wnt3a, Zbtb8b, Zfp365, Zfp474, Zmynd10, Zmynd12

Set: E16 Stk11-Sufficient Sk11 Lungs GSE116690 1
Study: GSE116690
